Gene list: LJP006 MDAMB231 3H-dasatinib-0.37
Species: Homo sapiens
Database: Enrichr library LINCS L1000 Chem Pert
Set type: genes differentially expressed after treatment with a drug or compound
Resource: https://clue.io/

Up-regulated or higher (42):
ABL1, AKR1B10, ARID4B, CA12, CCL20, CD74, CDKN1A, CPE, CYTIP, DDIT4, DUSP4, GNAQ, GPR171, HERPUD1, HLA-DQA1, HLA-DRA, HLA-DRB1, IGFBP5, KDM3A, KYNU, LAPTM4B, LOXL2, NFIL3, NFKBIA, PBX3,
PDE1A, PGAM1, PLIN2, PRKCQ, RCAN2, RGS5, RNASE1, SDC2, SLC7A5, SPRED2, SPRY1, TARP, TLE4, TNS1, TPBG, TSC22D3, VNN1

Down-regulated or lower (50):
- COMP (cartilage oligomeric matrix protein)
- TAGLN (transgelin)
- EFEMP1 (EGF-like fibulin extracellular matrix protein 1)
- STEAP1 (STEAP family member 1)
- COL5A2 (collagen type V alpha 2 chain)
- FOXC1 (forkhead box C1)
- PDPN (podoplanin)
- GADD45B (growth arrest and DNA damage inducible beta)
- CHIC2 (cysteine rich hydrophobic domain 2)
- LTF (lactotransferrin)
- PLAU (plasminogen activator, urokinase)
- DDX3Y (DEAD-box helicase 3 Y-linked)
- IGF2BP3 (insulin like growth factor 2 mRNA binding protein 3)
- RBM3 (RNA binding motif protein 3)
- FABP4 (fatty acid binding protein 4)
- FABP5 (fatty acid binding protein 5)
- GNAI1 (G protein subunit alpha i1)
- FOSL1 (FOS like 1, AP-1 transcription factor subunit)
- NAV3 (neuron navigator 3)
- PLEKHF2 (pleckstrin homology and FYVE domain containing 2)
- EIF1AY (eukaryotic translation initiation factor 1A Y-linked)
- CHI3L1 (chitinase 3 like 1)
- JUN (Jun proto-oncogene, AP-1 transcription factor subunit)
- JAG1 (jagged canonical Notch ligand 1)
- CCN2 (cellular communication network factor 2)
- CAV1 (caveolin 1)
- PAN2 (poly(A) specific ribonuclease subunit PAN2)
- RFTN1 (raftlin, lipid raft linker 1)
- KDM5D (lysine demethylase 5D)
- SORL1 (sortilin related receptor 1)
- SOX9 (SRY-box transcription factor 9)
- HOXA10 (homeobox A10)
- CD44 (CD44 molecule (IN blood group))
- CXCL14 (C-X-C motif chemokine ligand 14)
- CCN1 (cellular communication network factor 1)
- TFAP2B (transcription factor AP-2 beta)
- NRN1 (neuritin 1)
- ENC1 (ectodermal-neural cortex 1)
- SRSF7 (serine and arginine rich splicing factor 7)
- RPS4Y1 (ribosomal protein S4 Y-linked 1)
- VDAC1 (voltage dependent anion channel 1)
- CRABP1 (cellular retinoic acid binding protein 1)
- TACSTD2 (tumor associated calcium signal transducer 2)
- SSR3 (signal sequence receptor subunit 3)
- ADRB2 (adrenoceptor beta 2)
- MYC (MYC proto-oncogene, bHLH transcription factor)
- H2BC5 (H2B clustered histone 5)
- EZR (ezrin)
- MICAL2 (microtubule associated monooxygenase, calponin and LIM domain containing 2)
- APOD (apolipoprotein D)
